Organism: Homo sapiens
Source: Harmonizome dataset LINCS L1000 CMAP Chemical Perturbation Consensus Signatures
Set type: small molecule perturbation
Association: gene-small molecule associations by differential expression of gene following small molecule perturbation
Measurement: gene expression by L1000 assay

Increased expression (275):
TSC22D3, DDIT4, NFIL3, PPP1R15A, XBP1, GDF15, ATF3, BAG3, SHMT2, FOS, NR4A3, HSPA6, GEM, NPC1, SLC3A2, PER1, IGF2R, HSPH1, ZFP36, STC2, P4HA2, BHLHE40, YARS1, BACH1, ASNS,
NR4A2, TRIB3, MAFF, HSPA5, GADD45B, HERPUD1, RSRC2, IFRD1, DUSP5, TIPARP, NR4A1, ZBTB43, KLHL21, MXD1, PER2, DNAJB4, RNMT, SEMA4A, RIPK2, NEU1, RGS2, GNL2, ZNF473, CARS1, CACYBP,
TRIB1, HECA, TSC22D2, EMP1, COXFA4L2, TNFAIP3, AARS1, SLC19A2, NFKBIE, ARHGEF2, PHLDA2, FOSL2, SEL1L3, FOSL1, SERPINH1, CHORDC1, HIVEP1, ATF4, KLF4, JMJD1C, SLC43A1, MIR22HG, KRT75, PELI2, CRY2,
SPAG9, CEBPB, RELB, CLCN6, AHSA1, ITSN2, SLC7A1, ATP2C1, TAOK3, SQSTM1, TCHH, BAMBI, HSP90B1, AP5Z1, MARS1, KRT9, PCK2, HSPA1L, MCF2L, HYOU1, CD55, DNAJA4, FBXL14, FAM117A, PELI1,
RPL37, EGR3, TTC17, STAM, FOSB, WAC, ULBP2, NAB2, SREBF2, CDKN1A, KLF6, AKAP17A, MCM2, YRDC, SIK1, PRDM1, HLA-A, DUSP8, ELL2, KDM7A, DNAJB9, RRP12, MYO5A, HSPA13, EPRS1,
SLC38A2, GFPT1, GLA, AFF4, CHAC1, INHBA, CHIC2, HBEGF, MNT, SIAH2, UGDH, KIAA0513, HLA-B, BRAF, AACS, RPS27, BTG1, DUSP4, UBAP1, SERTAD2, FKBP4, MAP1LC3B, MEF2A, UBR4, INPP1,
NT5C2, GCC1, PLEKHM1, MLF1, GTPBP4, KDM6B, OGA, DNAJB1, NDEL1, MAFG, SLC7A5, YTHDC1, RAB7A, NMB, SASH1, AKAP9, AOC2, RMC1, NFKBIA, MCOLN3, UBE2H, SORBS2, KRT34, JAK1, SEL1L,
ZNF274, ACBD3, HES1, HSPA4L, STX3, TUFT1, RIOK3, NUP58, ARCN1, PRNP, RRN3, IER5, BUD31, OS9, TXNRD1, UPF3B, EGR1, PLAUR, NEDD9, HSPA4, THAP9-AS1, COQ10B, TARS1, FOXO3, LAMP1,
MAFB, DGKD, KCNMB3, NAMPT, IRS2, KLF10, LDLR, SMOX, ELMO1, ATG13, HMGCS1, DNAJA1, SEC63, CCPG1, SERINC1, VEGFA, JMJD6, EPHA2, YIPF3, THBD, EIF4EBP1, ZNF106, PPP2R2A, NXF1, PLVAP,
UBB, RAMP3, RCAN1, SLC7A11, MARF1, EIF2AK3, RNF10, PAPPA2, PGF, HBP1, SCUBE2, WHR1, NUMB, RBBP6, GNPDA1, NUPR1, UPP1, RPS10, CYB5R1, SEC23B, PLAA, TM9SF2, CEBPG, RND1, MYO6,
DNMBP, ARF1, CA5B, LARP6, GLRX, STIP1, TPP1, NRIP1, NFKB1, HSPA9, PABPC1, GULP1, DDAH1, ISG20, SH2B3, IL5RA, FIG4, BCL2L13, RND3, KCNE4, PSAT1, MCL1, SLC38A1, EP300, RAPGEF2

Decreased expression (232):
PSRC1, CDCA3, AURKB, FADD, CCNF, HOXA10, PRORP, GINS1, NIF3L1, KIFC1, FASTKD1, H1-3, TRIAP1, TMEM177, ARHGAP11A, TMEM223, GEMIN6, LMNB1, CCNB1, HPS6, TRIM14, KIF20A, STARD7, B4GAT1, BRD3OS,
CENPA, RAD54B, ECI2, RASSF8, THAP7, PDE6A, GEMIN4, BUB1, ADORA1, TOP2A, SPDL1, SLC25A23, UNG, MRPL17, F2RL3, NDP, DCUN1D4, CIAO1, CDKN2C, GTSE1, AURKA, NUP37, CCDC57, MRPL41, APEX1,
TMEM186, MRPL16, TFAP4, EXOSC2, POP4, ACSF2, APEX2, GPATCH4, ETV2, ZBED5, ZFP30, ZNF174, CLCN2, RAD51D, NDUFAF5, MAT2A, DNMT3L, ZNF576, TACO1, LATS1, ZNF613, CCDC51, RBL1, FARS2, IMPG2,
SLC25A30, HMGB3, ADGRB2, MRPL58, CLSPN, SKP2, OR3A2, PGPEP1, KIF18B, NSL1, MRPL34, MRPL4, ALKBH4, SAC3D1, H2AC18, PYCR3, GLT8D1, KLF5, SPC25, MRPL19, SLC25A12, VDAC3, FASTKD3, MRPS27, WDR82,
NUBP2, PLK1, TAS2R10, CDK5RAP1, DOLK, BIRC5, VENTX, MRPL2, BCL7C, UQCRFS1, ZMYM1, ASPM, ERBB2, ARMC1, HYAL2, NCKIPSD, PTRH2, UMPS, ASIC2, INTS5, NDUFAF7, SPOCK3, POLA2, RNF121, HAPLN2,
GINS2, SMARCE1, BPNT1, UBL4A, ZKSCAN3, POLR2H, H2BC17, TASOR, H4C1, RAG2, WNT2B, TIMM8A, CDKN3, WDCP, COA7, EXOSC9, NCAPH, MRPL57, VHL, FBXO4, CBX3, ANP32A, MRPL22, NEIL3, OXSM,
IL12B, USP49, PKD2L2, FGF20, FEN1, KIF15, NHERF2, FAHD2A, GSC2, DHX35, TRIM3, SNX17, LBR, OSGEP, PFDN6, SYNC, RRM2, PSG1, DTYMK, OCEL1, PARPBP, HTR1D, HEATR3, CCHCR1, CDADC1,
INCENP, EXOSC1, DCTPP1, TMPO, NAGLU, PCDHGA3, GTPBP8, BARD1, NUDT6, RPUSD2, CCDC88A, SPRYD7, ATP5PO, OXLD1, CDC7, TBC1D29P, SMAD3, THYN1, ARMC7, TBCCD1, SLC25A10, GPSM2, KLHDC8A, UBTF, C3orf18,
C1orf216, PSME2, TCEAL1, METTL17, MRPL35, CD96, NTHL1, ELP6, CRYGB, EIF2B4, PCDHGC3, MRM2, OSGEPL1, SNRPG, ORC2, CEP295, TRMU, HOXD12, ARL2BP, PTCD3, HIC1, POU3F2, ADGRL3, ZNF771, PLA2R1,
POLD3, TMEM165, CDCA8, ESPL1, ACTR5, MXD3, KIF23

Gene list: BRD-A43409498
